# Levobupivacaine (hydrochloride)_NCI-H1573

Organism: Homo sapiens
Source: Harmonizome dataset Tahoe Therapeutics Tahoe 100M Perturbation Atlas
Set type: drug perturbation
Association: gene-drug perturbation associations by differential expression of gene following drug perturbation
Measurement: gene expression by RNA-seq

Levobupivacaine (hydrochloride) perturbation in NCI-H1573 cell line (Tahoe Therapeutics)

Increased expression (100):
ERO1A, TXNRD1, TBC1D22A, NDRG1, MKI67, NGLY1, GCLC, AGO2, SOD2, FTH1, FHIP1A, PLEC, FAM13A, HSP90B1, CES1, SMG1, ANKRD12, ARRDC3, SLC6A6, EEF2, HDLBP, P4HA1, ZFC3H1, PABPC1, TPD52,
LRRFIP1, MXI1, STAT1, HUWE1, RABGEF1, MYH9, NDE1, GPATCH2L, KCNMA1, KANSL1, EGFR, KCMF1, ANKHD1, PTGS2, TMEM165, ATP1B1, CUL4A, KDM7A, GNPDA1, KLC1, AKR1C1, BNIP3L, HYOU1, SMAD3, KIAA1217,
MINDY2, CTNNA1, USP34, PPFIA1, MYO1B, MARF1, OGA, BIRC3, UBA6, WDR45B, EP300, ASH1L, CAMTA1, BACE2, EYA2, UBE2O, IFNAR2, ZC3H11A, RBPJ, ZMYND8, ZBTB1, LAMB3, SQSTM1, CANX, CPEB2,
RBM39, SLC5A3, DYNC1H1, SF3B1, MKNK2, NPC1, TXNDC11, ESYT2, ABLIM1, TNRC6A, METTL15, CSNK1A1, RNF169, CTTN, VEGFA, HELZ, EGLN1, ARGLU1, GBE1, APOLD1, ZNF638, ZBTB20, GNAI3, HNRNPU, CENPF

Decreased expression (100):
GAPDH, THSD4, TMSB10, PTPRM, LMO7, ACTG1, CXCL8, SEMA3C, MT2A, EGR1, FNDC3B, S100A10, CD55, CEACAM6, INTS6, MYOF, NABP1, PHLDB2, ASPH, SHANK2, PDLIM5, CEACAM5, IMMP2L, ANXA2, ITGB1,
ZSWIM6, TANC2, PDE4D, CUX1, HSP90AA1, BCAR3, PKM, CST3, MAML3, SCEL, APP, IFI6, ERRFI1, LAMA4, GRAMD1B, IGFBP5, LGALS12, ABL2, TJP1, GPC6, MYO1E, LPP, SRGAP1, ATP2B1, AREG,
DOCK9, KRT7, TOP1, FTL, LRP1B, ARIH1, SLC38A2, NEDD4L, AGAP1, TBC1D5, LDHA, RIMS2, TPM4, BBX, CCSER1, EFNA5, SMYD3, FOXP1, LAMC2, NHS, CEMIP, TSC22D2, DLG1, CAV1, OSMR,
LRBA, VCL, NSUN6, USP53, STRN3, ZMYM2, BAIAP2L1, CDC42BPA, GPHN, NTN4, MBNL1, PITPNC1, UGGT2, MAP7, BRIP1, LRP12, ACSL3, TRIP12, SIPA1L1, MORF4L2, ENO1, MBNL2, RABGAP1L, ANXA1, DOCK5
